Organism: Homo sapiens
Source: Enrichr library RNAseq Automatic GEO Signatures Human
Set type: genes differentially expressed between conditions of a GEO RNA-seq study

Up-regulated or higher (250):
ABCA4, ABCB4, ACTC1, ADAMTS18, ADCY6, ADCYAP1, ADGRG1, AFAP1L2, AHNAK, ALPK2, AMER2, ANGPTL4, ANKRD1, ANXA1, ARHGEF38, ARL4C, ARPC4-TTLL3, ARRDC4, ASMTL, ATP1A2, AXL, BCL6, BMP5, BMPER, BOC,
BTG2, C5, CA3, CACNB3, CALCOCO1, CAMK1G, CAPN2, CAVIN1, CCDC140, CDH10, CDH6, CDKN1A, CDON, CFTR, CITED2, CLIP4, CLSTN2, CMTM5, CNTN4, COL2A1, COLEC12, CRABP2, CTDSP1, CTHRC1, CTNNA2,
CUL9, CXCL14, CXCR4, DACH1, DACT1, DCC, DDIT4, DKK2, DLC1, DLK1, DLX3, DLX5, DLX6, DMXL2, EDNRA, EFNA1, EFNB2, ENC1, EPHA6, EPSTI1, EYA2, EYA4, FGFR3, FLRT3, FREM2,
FRMD4B, FST, FXYD6, FZD1, GAB2, GAD1, GAS1, GATA3, GDF6, GFRA1, GLUD2, GPR162, GREB1L, GRHL3, GSN, GUCY1A1, H1-0, HAPLN1, HDAC1P1, HDC, HHAT, HOXA1, HSPD1P6, ID4, IER5L,
IGFBP3, IGFBP5, IKZF2, IP6K3, IRX3, IRX5, ITGA4, ITGA5, ITGA8, JCAD, KCNJ2, KIFAP3, KLF5, KLK8, KRT19, KRT7, LEF1, LGI1, LHX5, LMOD1, LMX1A, LMX1B, LRP2, LRRC4C, LUM,
LYPD6B, LYST, MAP2, MAPK10, MBNL2, MEF2C, MEIS1, MEIS2, METTL24, MSX1, MSX2, MXRA8, MYO7A, MYOF, NBPF8, NDRG1, NEBL, NECTIN4, NGFR, NOG, NPNT, NPR3, NR2F2, NRIP1, OPTN,
OR7E101P, OTX1, P3H2, PALM2AKAP2, PAX2, PAX3, PCDH10, PCDH17, PCDH7, PCDH9, PDE4D, PDGFRA, PDYN, PHC2, PKDCC, PKNOX2, PKP3, PLA2G2A, PLAU, PLK2, PLSCR5, PNRC1, PPP1R3C, PRDM1, PRICKLE2,
PRKAA2, PRRT2, PRTG, PWWP3B, PYGO1, R3HDM2P1, RAB7B, RELN, RFPL4B, RHOB, RHOU, RIMBP2, RNF43, RP11-325P15.2, RP11-417L14.1, RSPO3, RTN4RL1, S100A16, SAMD11, SCN4B, SCUBE3, SEMA3D, SEMA6D, SESN3, SGMS2,
SKIDA1, SLIT1, SMOC1, SNAI2, SOX5, SOX6, SOX9, SP5, SPAG4, SSBP2, SYTL5, TBC1D9, TBX2, TBX3, TEF, TFAP2A, TFAP2B, TGFBI, TGM1, TINCR, TKTL1, TMEM132C, TMEM54, TMTC2, TNC,
TNF, TNFRSF19, TNNI3, TNNT1, TP63, TRIM29, TRPC4, TTC29, TXNIP, UNC5C, VAT1L, VGLL1, VIM, VTCN1, VWF, WLS, WNT4, WNT6, ZEB2, ZFHX4, ZNF185, ZNF503, ZNF521, ZNF608, ZNF862

Down-regulated or lower (250):
LRP8 LGI2 PMAIP1 GRID2 PLA2G3 PCNX2 LOXHD1 NFIA MYC MECOM GNA14 SLC24A2 VWC2 PAPSS2 FLT1 GDF3 KLKB1 P2RY1 DYSF SYT2 MGAT4C TMEM178B TUBB6 GPR50 MYH2
TIMP4 THBS2 NTS ITM2A STXBP5L TCF19 BEX1 CHGA GDA SEPHS1 DSEL SCG3 EOGT KCND2 CFAP95 HLA-DPB2 KLB SHISAL2B RP11-313J2.1 ZNF480 ITPR2 DHFR CAMK4 PRAC2 ANKRD20A8P
RP11-520B13.8 TSHZ3 BNIP3P17 GBX2 DHCR24 RASGRF2 ADGRG2 TMT1A KDR AK4 CARD11 ADAMTS8 NLRP10 E2F8 OLFM1 LEFTY1 CRMP1 PTCHD1 CKMT1A RHOH RYR2 EBF2 LAMC3 SQLE TNIK
NPR1 VASH2 VSNL1 ANKRD18DP PHLDB2 GLB1L3 ETV1 CXCL12 ESCO2 HRH2 FAM111B TMEM132B TMEM132D TUBA4A CASP3 HLA-DPA3 MBOAT1 RP11-240B13.2 FBLN5 RAB17 ANKRD18CP BMAL2 NODAL PMEPA1 PCSK9
RRM2 DUSP5 INSIG1 FDFT1 BCL11B KCTD8 DHCR7 CKMT1B SUPT20HL2 LEFTY2 POLR3G MPP1 MKX B3GALT5 OR2A9P ABTB3 GRIK3 TMEM26 NTNG1 PPARGC1B NELL1 ARSJ PCDHAC2 CPT1A BAZ1A
SLC38A5 NETO1 SLCO4C1 FAM124A IDI1 NFIB FBP1 LRAT FAR2P4 CTD-2021K4.1 TRIML2 EEIG2 GABRA5 C13orf42 ZNF322P1 SPRY4 IDH1 MTARC2 ETV4 ZDHHC22 TBX22 PGBD5 ERVMER34-1 CYP51A1 RP11-131K17.1
STOX2 FADS2 GNG4 RGS7BP MFSD2A B3GNT7 CADPS2 THY1 USP41P LCK PIM2 SLC22A15 ADCY5 TTC9 IQSEC2 CRLF1 L1TD1 LMO3 APELA ELAVL2 GABRQ VEPH1 PLPPR4 AKAP7 SACK1F
SEMG1 GRIA4 STARD4 RP11-428L21.2 JADE2 ZNF860 UNC5B CAVIN3 KLHL4 CCDC141 ENTREP1 B4GALT6 CBR3 UNC13A VN1R51P TNFRSF8 SNX18P3 ADAMTS16 SFRP2 FOXL2 FAR2 HTR7 SCD SHC3 ACAT2
POU3F4 TERF1 IQGAP2 PRDM14 SHISA3 RORB CALB1 ACAD8 CYP2B6 ZNF99 DNAH9 SLCO5A1 AP000797.1 EPHA1 NR5A2 GPATCH4 SATB2 GOLGA6D PDE4B CHODL RP5-862P8.2 BRINP1 BX004987.1 TMEM171 ARFGEF3
FGF12 PLBD1 SIX6 RP11-354K4.1 DUSP6 ZC3HAV1 ADCY2 NETO2 CALN1 HMGCS1 LHX4 FAM149A FABP5P7 JPH1 AC104304.4 FLVCR1 ANGPT1 RP11-277E18.2 DNAH11 SAPCD2 ATRNL1 KCNQ3 JAZF1 NEFL AK4P1

Set: Transcription-Dependent Self-Renewal Factor U2Af1 GSE119700 5
Study: GSE119700
